3d NFT
Rattus norvegicus, Enrichr library TG GATES 2020

Set type: genes differentially expressed in rat or human cells and tissues after a compound
Resource: https://toxico.nibiohn.go.jp/english/

Genes (49):
Bub1, Slc25a15, Praf2, Eif4ebp2, Rab30, Zpr1, Mbnl3, Rnf38, Mcpt1, LOC100911030, Abcc4, Zfp593, Kif20b, Pilra, Hdgf, Paip1, Cdc20, Trmt61a, Qrich1, Vegfb, Slpi, Eif2ak1, Cirbp, Wfdc2, Nectin2,
Gpx7, Ube2c, Ptprd, Utp20, Agtrap, Csf2, Scaf1, Myo6, Cdkn3, Ccnb1, Aurka, Map3k14, Cdc25b, Ankrd17, Shcbp1, Fbxl17l1, Tlk1, Efr3a, Hmmr, Ppp2r2a, Tram1, Prc1, Rad23a, H6pd
